# CRCGN016_MCF10A.WT.HP_24H:K22

Organism: Homo sapiens
Source: Harmonizome dataset Carcinogenome Chemical Perturbation Carcinogenicity Signatures
Set type: small molecule perturbation
Association: gene-small molecule perturbation associations by differential expression of gene following small molecule perturbation
Measurement: gene expression by L1000 assay

furosemide 97.78 um perturbation at 24 h in MCF10A.WT.HP (Carcinogenome)

Increased expression (18):
- MAMLD1 (mastermind like domain containing 1)
- SPAG4 (sperm associated antigen 4)
- MAST2 (microtubule associated serine/threonine kinase 2)
- IGHMBP2 (immunoglobulin mu DNA binding protein 2)
- CHAC1 (ChaC glutathione specific gamma-glutamylcyclotransferase 1)
- ELANE (elastase, neutrophil expressed)
- ACAA1 (acetyl-CoA acyltransferase 1)
- RTN2 (reticulon 2)
- RANBP17 (RAN binding protein 17)
- MROH7 (maestro heat like repeat family member 7)
- BPI (bactericidal permeability increasing protein)
- NMRK1 (nicotinamide riboside kinase 1)
- HERC6 (HECT and RLD domain containing E3 ubiquitin protein ligase family member 6)
- MS4A3 (membrane spanning 4-domains A3)
- PRTN3 (proteinase 3)
- ADAM30 (ADAM metallopeptidase domain 30)
- UNC13D (unc-13 homolog D)
- TENT5C (terminal nucleotidyltransferase 5C)

Decreased expression (10):
- AKR7A2 (aldo-keto reductase family 7 member A2)
- GDF15 (growth differentiation factor 15)
- PMM2 (phosphomannomutase 2)
- HOXA5 (homeobox A5)
- AKR7A3 (aldo-keto reductase family 7 member A3)
- MTERF3 (mitochondrial transcription termination factor 3)
- NGRN (neugrin, neurite outgrowth associated)
- XPO7 (exportin 7)
- ATG3 (autophagy related 3)
- PLOD3 (procollagen-lysine,2-oxoglutarate 5-dioxygenase 3)
